# MCF7 INO-1001 10NM 24H

Organism: Homo sapiens
Source: Enrichr library Sciplex Drug Perturbation Signatures 2025
Set type: genes differentially expressed after treatment with a drug or compound
Resource: https://jaspar.elixir.no/

Up-regulated or higher (496):
AAK1, ABCD1, ACBD3, ACER2, ACIN1, ACVR2A, ADAMTS19, ADCY9, ADIPOR2, AFTPH, AGO4, AGPAT3, AHCYL1, AHNAK, AK1, AKAP10, AKIRIN1, AKT2, ALCAM, AMBRA1, AMZ1, ANAPC1, ANK3, ANKRD13D, ANKRD17,
ANKRD50, ANKS1B, ANO8, AP4E1, ARFGEF2, ARHGAP24, ARHGAP5, ARHGEF28, ATE1, ATP6V0B, ATP6V1D, ATP8B2, ATRN, ATRX, AXIN1, B2M, BAG3, BAZ2B, BCAR1, BCAR3, BCAS1, BCAS3, BCAS4, BLTP2, BLVRB,
BMP2K, BPTF, BRF1, BRWD3, CABLES1, CALCR, CAMK2N1, CAPN8, CC2D1A, CCDC148, CCDC6, CCNY, CCSER1, CCSER2, CD151, CDK14, CDK17, CDYL, CENPE, CENPT, CEP162, CEP350, CERS2, CFAP161, CHD1L,
CHFR, CHID1, CHKA, CKAP2L, CLASRP, CLEC16A, CLSTN2, CNKSR3, CNOT1, CNOT2, COA1, COP1, COPB2, COQ10B, CPEB3, CPSF6, CRAMP1, CRIM1, CRK, CST3, CTNND2, CUX1, CYB5R3, DCDC2, DCPH1,
DDHD1, DDX5, DENND1B, DGKH, DHCR7, DIP2B, DLG1, DMD, DNAJC13, DNMBP, DPM1, DPYSL2, DRAM1, DSPP, DST, DTNA, DYNC2I1, EGLN3, EHMT1, EIF4G3, ELF3, ELOVL2, EMC3, EML3, ENOSF1,
ENOX2, ENPP1, EP400, EPB41L5, EPS15, ERBB4, ERI3, ESR1, EVL, EXD3, EXOC4, EXOC6, EXOC6B, FAM107B, FAM13B, FAM177A1, FBXO34, FDFT1, FDPS, FHIP2A, FHIT, FIGN, FKBP4, FLNB, FOXK2,
FOXN3, FOXO3, FRMD5, FUT8, GALNTL6, GAN, GDNF, GGPS1, GIGYF2, GLTP, GNAS, GNB1, GOLGA3, GPBP1L1, GPC6, GPD2, GPR137C, GREB1L, GSTM3, GTF2I, H2AC6, H2BC5, HAGH, HDGF, HECTD1,
HECW2, HELZ, HERC1, HIPK1, HOMER2, HP1BP3, HRNR, HS3ST5, HS6ST3, HSCB, HSPB1, ICMT, IFT43, IGFBP4, IGFBP5, IKZF2, IL13RA1, INHBA, INO80, INPP4B, IP6K2, IRF2BPL, IRS1, ISOC1, ITPRID2,
JAK2, JTB, KHDC4, KIF11, KIF16B, KIF27, KLHL22, KLHL28, KMT2A, KPNA6, KRT18, KRT19, KRT8, LAPTM4B, LARGE1, LDLRAD4, LITAF, LMBR1, LMX1B, LRBA, LRCH3, LRP1B, LRP5, LRRC58, LUC7L,
LURAP1L, LYPD6B, LYST, MACROD2, MADD, MAGI3, MALRD1, MAN1A1, MAN2B1, MAP2K4, MAP3K1, MAP3K3, MAP4, MAP7, MAST4, MAU2, MAVS, MBD5, MBNL3, MBOAT1, MECOM, METTL25, MGAT4A, MGLL, MLLT3,
MNAT1, MPHOSPH9, MPZL3, MRPS21, MRPS5, MSI2, MTMR6, MUSK, MYB, MYCBP2, MYL12B, MYOF, N4BP2L2, NAA15, NAA25, NCAM2, NDRG3, NDUFA2, NDUFB4, NEDD4L, NELFCD, NELL2, NFAT5, NFE2L2, NHS,
NHSL1, NINJ1, NIPBL, NPEPPS, NPNT, NRCAM, NRG3, NUP160, NUP210L, NUP88, OGDH, OLA1, OTUD7B, OVOL2, PACS1, PAIP2, PCBP3, PCLO, PCSK2, PCSK7, PDE6D, PDZD8, PDZRN3, PERP, PHTF1,
PHTF2, PI4KA, PIK3C2A, PIK3C2B, PIP5K1A, PKN2, PKNOX1, PKP4, PLCD3, PLCG1, PLCL1, PLCXD3, PLD3, PLEKHA7, PLXDC2, PNPLA6, PNPLA8, POLG2, POLGARF, PPFIBP1, PPHLN1, PPIP5K1, PPM1D, PPP1R13B, PPP2R2C,
PPP2R5E, PPP6R2, PRDM4, PREX1, PRKAR2A, PRKRA, PRPF8, PRPSAP1, PRXL2A, PSMA3, PSMD11, PSMD2, PTBP3, PTK2, PTPN1, PTPN12, PTPRF, PTPRK, PTTG1IP, PUF60, QRICH1, RABEP1, RABGAP1, RAD9A, RAP1A,
RASSF3, RBBP8, RBM6, RDX, REEP3, RERE, RGL2, RGS17, RGS6, RHOBTB3, RNF213, RNF34, RNF38, ROCK1, ROCK2, RPL36AL, RPS6KB1, RREB1, RTN4, S100A10, SACK1B, SAMD12, SARAF, SCAF11, SCAF8,
SCD, SCFD2, SDC4, SENP1, SEPTIN7, SERP1, SFXN2, SGMS1, SH3GLB2, SLC24A3, SLC25A13, SLC25A24, SLC25A29, SLC38A2, SLC3A2, SLC44A2, SLC4A8, SLC5A3, SLC6A4, SMAP1, SMCHD1, SMYD3, SNX5, SPATS2, SPG7,
SPTLC1, SPTSSB, SREBF2, SREK1, SRGAP1, SRPK1, SRPK2, SS18L1, SSH2, ST6GALNAC2, STAMBP, STARD13, STK17A, STK38, STRN3, SUGP2, SYNJ2, SYTL2, TAF4, TANC2, TAOK1, TAOK3, TBC1D9, TBL1X, TCAF1,
TCEA2, TCF25, TEAD1, TENM3, TENT2, TEX2, TFDP2, TINCR, TJP1, TLK1, TMEM123, TMEM248, TMEM64, TMEM65, TNFRSF12A, TOGARAM1, TOM1L2, TPD52L1, TRAFD1, TRAPPC9, TRERF1, TRIO, TRPC4AP, TRPS1, TSC22D1,
TSC22D2, TUBD1, TUBGCP2, TUBGCP3, TYW1, TYW1B, UBE2H, UBE2M, UBE2R2, UBL4A, UBR3, UBXN4, UGDH, UPF1, URI1, USP1, UTP18, VAV3, VRK2, WDFY3, WDR44, WDTC1, WWP1, XPO4, YARS1,
YLPM1, YWHAB, YY1AP1, ZBTB4, ZDHHC21, ZDHHC3, ZER1, ZFAND3, ZFC3H1, ZFR, ZFYVE1, ZHX1, ZHX2, ZHX3, ZMYM2, ZNF138, ZNF195, ZNF644, ZNRF1, ZSWIM8, ZXDC

Down-regulated or lower (499):
ABCC3, ABI2, ABR, ACBD6, ACTG1, ACTN4, ADARB1, ADGRG6, ADNP, AGO2, AGR2, AKAP13, ANAPC5, ANKRD11, ANP32A, ANXA2, APBB2, APPBP2, APRT, AREG, ARID1B, ARL15, ARMC9, ARPC4-TTLL3, ARSD,
ARSG, ARTN, ATAD2, ATG7, ATP11B, ATP2B1, ATP9A, ATXN1, ATXN2, B4GALT1, BBX, BDP1, BIRC6, BLTP1, BMP7, BRAF, BRI3BP, BRIP1, BRK1, BSG, BTBD9, BZW2, CALR, CAMK1D, CAMSAP1,
CANX, CAPNS1, CAPZB, CBFA2T3, CBX5, CCDC125, CCND1, CCNI, CCT3, CD276, CD2AP, CD81, CDC42BPB, CDC42SE2, CDK13, CDK6, CDV3, CENPP, CEP95, CHD4, CHD6, CLDN4, CLDN7, CLIP1, CLNS1A,
CLTC, CMIP, CNOT4, COL4A5, COX8A, CSDE1, CSE1L, CSNK1A1, CSTPP1, CTCF, CTDSP1, CTSB, CUL5, CYRIB, DAAM1, DCAF7, DDAH1, DDX46, DDX56, DDX6, DENND1A, DLC1, DMXL2, DNASE2, DNM2,
DOCK4, DSCAM, DSTN, DYNC1H1, DYNC1LI1, DYNC2I2, E2F3, EDF1, EEF1A1, EEF2, EGLN1, EIF2S1, EIF3A, EIF3B, EIF4B, EIF4G1, EIF5AL1, EML4, EMP2, ENO1, EPB41L2, EPHA4, EPRS1, ERN1, ESRP1,
ETFA, EYA2, EZH2, FAF1, FAM222B, FAM234A, FANCC, FAU, FBXO28, FBXW11, FGF13, FLNA, FNDC3A, FOXP1, FTH1, FTSJ3, FUBP1, FZD6, FZR1, GAPDH, GAREM1, GATAD2B, GFRA1, GLG1, GLI3,
GLO1, GLYR1, GNA14, GNAQ, GNPDA1, GOLGB1, GON4L, GPATCH8, GPCPD1, GPRC5A, GRB2, GREB1, GRN, GSE1, GTF2IRD1, H3-3B, HACD2, HADHA, HDGFL3, HEATR5B, HEATR6, HIP1, HMGN1, HNRNPA1, HNRNPC,
HNRNPF, HS3ST3A1, HSP90AB1, HSP90B1, HSPD1, IFITM3, IGBP1, IGF1R, IMMP2L, INTS2, IQANK1, IQGAP1, ISG20L2, ITGA2, ITGB1, ITGB4, IVD, JMJD1C, JUP, KAT6B, KDM2B, KMT2D, KMT2E, KMT5B, KYNU,
LAMP2, LARP4B, LGALS3BP, LMTK2, LOC112694756, LRIF1, LRRFIP1, LSM14A, LTAP1, LY6E, MACC1, MAN2C1, MAP2K1, MAP3K13, MAP3K20, MAP3K5, MAPK1IP1L, MAPKAP1, MBNL1, MBTD1, MCCC2, MCM3AP, MCM4, MCM7, MECP2,
MEF2A, MGA, MICAL3, MIDEAS, MLLT10, MPP2, MRPL13, MRTFA, MTSS1, MUC1, MYH9, MYO10, MYO1E, MYO6, MYO9B, NALF1, NAP1L1, NAP1L4, NCKAP5, NCOA2, NCOA3, NCOR1, NEBL, NEDD4, NFX1,
NINL, NLN, NME1, NME3, NOS1AP, NPAS3, NPM1, NR2C2, NSD1, NTN1, NUCKS1, NUDC, NUDT3, NUMA1, OGA, P4HB, PABPC1, PARD6B, PCNT, PCNX2, PCSK6, PDCD6IP, PDIA4, PDIA6, PDS5A,
PFDN4, PFKL, PFKP, PFN1, PGR, PGRMC2, PHF12, PICALM, PIGL, PIK3R1, PIP4K2A, PITPNB, PITPNC1, PKM, PLCB1, PLEKHA5, PMEPA1, POLR2L, POTEF, POU2F1, PPM1G, PPP1R12A, PPP1R15B, PPP2R3C, PPP4R3A,
PPP6C, PRKCA, PRKCH, PRKCSH, PRKDC, PRLR, PRPF40A, PRPF40B, PRPF6, PRR11, PRRC2B, PSMA7, PSMD1, PTBP1, PTGES3, PTPN4, PTPRA, PUS7, RAB10, RAB22A, RABEPK, RACK1, RAD21, RALY, RANBP17,
RARS2, RBBP5, RBBP6, RBM3, REPS1, RFX7, RHPN2, RNF130, RNGTT, RORA, RPL10A, RPL12, RPL13A, RPL14, RPL15, RPL18, RPL19, RPL21, RPL28, RPL29, RPL3, RPL30, RPL32, RPL34, RPL35,
RPL35A, RPL36, RPL37, RPL37A, RPL7, RPL8, RPLP0, RPLP1, RPLP2, RPN2, RPS11, RPS13, RPS14, RPS17, RPS18, RPS19, RPS2, RPS21, RPS23, RPS25, RPS27A, RPS29, RPS3, RPS5, RPS6,
RPS6KA3, RPS6KA5, RPS7, RPS8, RPS9, RSF1, RUNX1, RYBP, SAMD4A, SCD5, SCUBE2, SCYL1, SDK1, SEC11A, SEC61A1, SEMA3C, SERPINA2, SERPINA3, SETD5, SFMBT2, SGCG, SHANK2, SIL1, SKA2, SLC1A5,
SLC7A2, SLC9A7, SLCO3A1, SMARCC1, SMURF1, SNRNP200, SNX6, SPAG9, SPPL2A, SPRED2, SPTLC2, SRP54, SRRM2, SSR1, ST8SIA4, STAG2, STAT1, STIP1, STRBP, SUCLG2, SULF2, SUPT16H, SUPT6H, SYAP1, SYNE2,
SYNGR2, SYT1, TAF1B, TAPBP, TARBP1, TASOR2, TBC1D16, TET2, TFF3, TGFB2, THOC2, THOC7, THRAP3, TIAM1, TLE1, TLK2, TMBIM6, TMEM150C, TMEM245, TMOD3, TMPO, TMTC2, TNPO1, TNPO3, TOP6BL,
TPI1, TPM1, TPM3, TPM4, TPT1, TRIM33, TRIM66, TSEN2, TUBA1B, TUBB, TUBB4B, TUFM, TXN2, UBA2, UBAP2, UBC, UBE2D2, UBE2E2, UBE2I, UBE3C, UBTF, USP37, USP7, UTRN, VCL,
VEZT, VMP1, VPS72, WDHD1, WDPCP, WDR33, WDR82, WWOX, WWP2, WWTR1, XPO1, YWHAE, YWHAG, YWHAQ, YWHAZ, YY1, ZC3HAV1, ZKSCAN1, ZMYND8, ZNF121, ZNF217, ZNF638, ZNF652, ZNFX1
